mepenzolate bromide-2169
Homo sapiens, Harmonizome dataset CMAP Signatures of Differentially Expressed Genes for Small Molecules

Set type: small molecule perturbation
Association: gene-small molecule associations by differential expression of gene following small molecule perturbation
Measurement: gene expression by microarray

Increased expression (99):
- A1CF (APOBEC1 complementation factor)
- ABHD2 (abhydrolase domain containing 2, acylglycerol lipase)
- ABLIM1 (actin binding LIM protein 1)
- ADRA1A (adrenoceptor alpha 1A)
- AHI1 (Abelson helper integration site 1)
- AIRE (autoimmune regulator)
- ATP10A (ATPase phospholipid transporting 10A (putative))
- ATP13A2 (ATPase cation transporting 13A2)
- BIRC3 (baculoviral IAP repeat containing 3)
- BMP1 (bone morphogenetic protein 1)
- CA9 (carbonic anhydrase 9)
- CACNB3 (calcium voltage-gated channel auxiliary subunit beta 3)
- CALM1 (calmodulin 1)
- CBFA2T2 (CBFA2/RUNX1 partner transcriptional co-repressor 2)
- CD22 (CD22 molecule)
- CFAP74 (cilia and flagella associated protein 74)
- CHPF (chondroitin polymerizing factor)
- CLCA1 (chloride channel accessory 1)
- CREBZF (CREB/ATF bZIP transcription factor)
- CYP4F12 (cytochrome P450 family 4 subfamily F member 12)
- DAPK1 (death associated protein kinase 1)
- DDR1 (discoidin domain receptor tyrosine kinase 1)
- DLGAP4 (DLG associated protein 4)
- DNAJA4 (DnaJ heat shock protein family (Hsp40) member A4)
- DPYSL3 (dihydropyrimidinase like 3)
- EDRF1 (erythroid differentiation regulatory factor 1)
- EXOSC2 (exosome component 2)
- FBXO40 (F-box protein 40)
- FGD1 (FYVE, RhoGEF and PH domain containing 1)
- FGF21 (fibroblast growth factor 21)
- FRS3 (fibroblast growth factor receptor substrate 3)
- GIPR (gastric inhibitory polypeptide receptor)
- GPM6B (glycoprotein M6B)
- GPR157 (G protein-coupled receptor 157)
- GRIP2 (glutamate receptor interacting protein 2)
- HAND2-AS1 (HAND2 antisense RNA 1)
- HHLA1 (HHLA1 neighbor of OC90)
- HLA-DOA (major histocompatibility complex, class II, DO alpha)
- ID3 (inhibitor of DNA binding 3)
- IDS (iduronate 2-sulfatase)
- IL11 (interleukin 11)
- IL1R2 (interleukin 1 receptor type 2)
- INE1 (inactivation escape 1)
- INO80B (INO80 complex subunit B)
- IRF6 (interferon regulatory factor 6)
- ISG20 (interferon stimulated exonuclease gene 20)
- KDM4B (lysine demethylase 4B)
- KLK1 (kallikrein 1)
- LMF2 (lipase maturation factor 2)
- LOC730101 (uncharacterized LOC730101)
- LTBP4 (latent transforming growth factor beta binding protein 4)
- MAGEA5P (MAGE family member A5, pseudogene)
- MAST2 (microtubule associated serine/threonine kinase 2)
- MCM3AP (minichromosome maintenance complex component 3 associated protein)
- MDM2 (MDM2 proto-oncogene)
- MFAP3L (microfibril associated protein 3 like)
- MR1 (major histocompatibility complex, class I-related)
- MVP (major vault protein)
- MXD4 (MAX dimerization protein 4)
- NEUROG2 (neurogenin 2)
- NOD2 (nucleotide binding oligomerization domain containing 2)
- NOP16 (NOP16 nucleolar protein)
- NOVA2 (NOVA alternative splicing regulator 2)
- OR10H3 (olfactory receptor family 10 subfamily H member 3)
- OR2H2 (olfactory receptor family 2 subfamily H member 2)
- PALS1 (protein associated with LIN7 1, MAGUK p55 family member)
- PDE4DIP (phosphodiesterase 4D interacting protein)
- PLCD1 (phospholipase C delta 1)
- POU2F2 (POU class 2 homeobox 2)
- PPP1R14D (protein phosphatase 1 regulatory inhibitor subunit 14D)
- PRPF18 (pre-mRNA processing factor 18)
- RAB6A (RAB6A, member RAS oncogene family)
- RB1 (RB transcriptional corepressor 1)
- RBFOX1 (RNA binding fox-1 homolog 1)
- REC8 (REC8 meiotic cohesin complex component)
- RPL23AP53 (ribosomal protein L23a pseudogene 53)
- RPRM (reprimo, TP53 dependent G2 arrest mediator homolog)
- RPS6KA6 (ribosomal protein S6 kinase A6)
- RUFY3 (RUN and FYVE domain containing 3)
- SDHB (succinate dehydrogenase complex iron sulfur subunit B)
- SEC14L1 (SEC14 like lipid binding 1)
- SELPLG (selectin P ligand)
- SIPA1L1 (signal induced proliferation associated 1 like 1)
- SLC35C1 (solute carrier family 35 member C1)
- SMAD3 (SMAD family member 3)
- SOCS1 (suppressor of cytokine signaling 1)
- SPDEF (SAM pointed domain containing ETS transcription factor)
- SPTB (spectrin beta, erythrocytic)
- ST8SIA4 (ST8 alpha-N-acetyl-neuraminide alpha-2,8-sialyltransferase 4)
- TAS2R1 (taste 2 receptor member 1)
- TAS2R10 (taste 2 receptor member 10)
- TNK1 (tyrosine kinase non receptor 1)
- TRIM29 (tripartite motif containing 29)
- TRPV5 (transient receptor potential cation channel subfamily V member 5)
- UBOX5 (U-box domain containing 5)
- UPF3A (UPF3A regulator of nonsense mediated mRNA decay)
- UROD (uroporphyrinogen decarboxylase)
- ZER1 (zyg-11 related cell cycle regulator)
- ZNF428 (zinc finger protein 428)

Decreased expression (99):
ABCA7, ADGRG2, AFDN-DT, AOAH, APBB1IP, ASPSCR1, ATP8B2, C5, CALCOCO1, CAMK4, CCDC85C, CD34, CDH10, CDKL3, CEP131, CHRNA5, CLCN2, CNR2, CTRL, CYP2W1, DDN, DRC8, DUSP8, DYRK3, ENO3,
ERN2, EXD3, GEMIN8, GID4, GPR19, GPRC5C, GRPR, H2AC13, IFT81, INA, IPPK, JUP, KDM5C, KLK5, LIMD2, LIMS2, LINC03124, LRRC20, LRRK1, LZTS3, MAGEH1, ME3, MINDY3, MUC3A, MUL1,
NBEA, NDE1, NKX3-2, P2RY6, PARG, PLA2G15, PLCB3, PLP1, PODNL1, POLL, POM121, PORCN, PRICKLE3, RRAGB, RTL10, S1PR4, SCAMP4, SCAMP5, SCGB2A2, SENP7, SLC22A14, SLC5A5, SLC68A1, SOX12, SPAG4,
STEAP3, SUGP1, SV2A, SYCP2, THBS3, TIGD6, TIMP2, TM7SF2, TNFRSF12A, TOLLIP, TOM1, TRIM25, TRIM45, TUT1, UBQLN4, WASF3, WNT16, ZBTB22, ZFHX2, ZNF197, ZNF696, ZNF747, ZNF76, ZNF768
